Gene set: BRD-K52731672
Species: Homo sapiens
Database: Harmonizome dataset LINCS L1000 CMAP Chemical Perturbation Consensus Signatures
Set type: small molecule perturbation
Association: gene-small molecule associations by differential expression of gene following small molecule perturbation
Measurement: gene expression by L1000 assay

Increased expression (229):
KAT6B, LRRK1, CDK14, SLC2A3, CACNA1D, WDFY3, EHD3, OXSR1, ALG13, KCNN2, DENND5A, PPFIBP2, MYLK, P2RX1, PHACTR1, TNFAIP8, AKAP8, SCMH1, SFI1, SATB1, CEBPD, ANKRD6, TSPOAP1, NPHS2, ERLIN2,
CDC42BPB, CCND1, PDGFRB, FAM50B, LHPP, IL15RA, ERBB4, TYW2, CSPP1, JUP, ACTN1, TMEM204, KLF8, SUGP2, FAM193B, DGKB, TESMIN, NUP62, IQSEC3, KIAA0319, NOL9, PABPC4, NFASC, CTBP1, PATZ1,
DENND4A, RIC3, GORASP1, CDC42EP3, MEFV, HTN1, LRRC8D, SLC27A3, MSRA, PLSCR4, YEATS2, TAF6, NLRP3, CASC3, PROM1, C2CD3, ANO1, FAIM, DENND2D, SCARF1, LDB2, RTF1, INTS3, CNKSR2, ARHGEF2,
FHIT, SLC8A2, GYPC, USP25, IPCEF1, MSL1, AKT3, RAB3B, HTN3, CCDC81, MICAL1, PPP1R15A, GSAP, MPO, LIG4, ST3GAL6, MARCKS, MAPK6, FLT1, RAB11FIP3, BBS1, IL1B, ATAD2B, DALRD3, PFN2,
GABRG2, DCAF8, FCHSD2, MSL3, RNF128, KXD1, KCTD7, KCNA4, MLLT10, BTBD2, UBE2Z, KCNJ2, TERF2, ADAMTSL3, PPP1R11, STARD8, PCLO, IER3, SLC12A8, FARP1, PIK3CB, PITX2, ARID1A, IER5, RNPS1,
CCL7, NF1, MAN1C1, SPAG16, CRISP3, EGLN1, KBTBD11, TNS3, KLF2, ZNF692, AP3D1, FOXJ2, PIAS4, ATG14, KCNJ15, UBE2J1, SLC2A1, RASA2, SERPINB10, AGRN, EIF3F, RNF220, ENC1, ELMO1, SETD5,
VAV3, EEF1AKMT3, MAGEF1, POLD3, LRRC14, PEX14, SERPINB2, EI24, RIPK2, FRMPD4, UNC13A, REPIN1, TBC1D1, LYRM1, PLCL1, CDK10, PCBD1, CDC42SE1, NUMA1, USP32P2, PLCB4, MAGI2, VEGFA, SNUPN, CYFIP1,
TLK2, MMP8, CLEC11A, PLCH1, PID1, MINAR1, TNF, TLE1, THSD7A, NEAT1, ZNF302, EGFL7, APP, ZZZ3, PRPSAP2, FOSL2, SLC12A3, RNF19B, PSG7, YWHAE, MYO5C, EPB41L1, ZNF235, FGFR1, CXCL8,
TSPYL5, DHDDS, DRAM1, ZBTB40, ITGA2B, LRRN2, SPTBN2, DET1, NT5C2, YWHAH, RND3, GGA1, JUND, PRG2, PPFIA1, FOS, KCNK3, TMCO6, JRKL, ACTR3B, GLRB, ARID3A, SSH3, NCF2, FAM174B,
AK4, RPH3AL, SCN3A, CEP170

Decreased expression (291):
POU3F1, MICA, FEZ1, NPBWR2, CYP1A1, PAX7, HSDL2, GALR1, RAB5IF, PSMB9, SLC35A3, GLO1, HLA-DRB6, CIDEA, ABCD3, CIDEC, NAT1, TIMM22, SLC25A20, CITED1, GFRA2, KLHL11, MICB, IFI44, DNAH17,
PEX13, FGF18, HDAC1, AMHR2, PARD6B, NEUROG2, VAMP5, GPX3, SOX5, GSC2, HERC2P3, ZC3H13, UCN, SOX21, PRIM2, ADIPOQ, UFM1, NDUFA8, UCHL3, ATXN2L, RAE1, PREP, SH2D1A, TREX2, SAR1B,
TNNI3, SNRNP27, SIGLEC7, CENPA, PDCD2, CAB39, IFNW1, CD8A, GRHPR, H2AC14, SYTL2, OVOL1, MIA, IBSP, H2BC9, CARD14, FANCC, SLC25A30, DGAT1, RPS9, EXO1, LZTS1, SCRT1, PCDHA10, IFI27,
CBR3, EMP2, NCR3, DNASE1L2, GPR173, H2AP, MTMR10, S100B, ZMAT5, MYH7, LCN1, LBX1, ST3GAL4, POLR2D, PRSS50, PSME1, ARHGAP19, ATXN7L1, PRDX2, ZNF391, OMP, IFI30, PLA2G2A, NKX2-5, MED4,
NCAPH, MAST1, TXNL4A, PBRM1, NCBP1, ACOT8, KCNK13, POP1, NPFFR1, CSNK2B, KITLG, DNA2, RDH5, MED31, EDC3, TRPM8, BLVRA, DUSP14, ASIP, MB, CFI, TENT5A, PHF10, PRMT7, PREX2,
CD8B, ATP6V0B, CCN5, FZD9, PITPNM3, MLXIPL, NTN1, CHIA, FAU, PSME2, IL10RA, WIF1, ANG, NDST4, ATOX1, ASAP3, GLB1, PPP6C, CCR4, PRRG3, IFI35, ACTN2, IGFLR1, MLN, PROSER1,
ACTL8, KLRD1, SLC9A3, FYN, HCCS, ASCC3, ABCA12, TAS2R13, PRPF40A, ARR3, GS1-600G8.3, LIM2, TMBIM4, GGCT, PSPN, AANAT, ISOC1, PSMC2, KATNA1, ABCD1, ADRB2, ANGPT4, LYVE1, TSPO, ELOVL4,
HAPLN2, NEUROG3, CD3G, SSTR4, CASS4, SMPD3, ZDHHC14, NELL2, ORMDL2, PTPRH, SLC6A15, CSRP3, PTPRZ1, PITX3, PHKG2, ST8SIA2, ABHD6, CT55, NSG1, C4BPB, GALR2, NAA11, HLA-DMA, COPS8, TPSD1,
DISC1, SLC35F6, FNTB, EFNA2, PIWIL2, BUD23, TNFRSF1B, ATAD5, PDE6A, CYB561D2, MYL2, PPAT, ABCA8, LFNG, SLC25A3, CRY1, H1-1, MAB21L2, CTSD, PDE6G, GNLY, ATOH1, H1-2, ARL3, NPPC,
KCNE1, GINS4, BMP7, TLX3, MREG, SNED1, IL13RA2, ADK, KDELR2, FKBP5, SPCS1, SLC46A3, SNAPC2, ZNF440, IRX5, ST3GAL5, HHLA2, ASF1B, MEP1A, ALX4, MAP2K6, MOB1A, PDPN, NTRK1, TMEM165,
GUCY1B2, PPP2R2D, UBA6, BPNT2, PRDM8, EBNA1BP2, CHRNA9, TNNC2, POLM, PCDHA6, AKR1C2, CNNM4, CASP7, DCTN3, OTUD7B, CHRM4, HROB, CDC45, DSTN, TARP, ANKRD40CL, PPP1R2, AURKB, RYR1, PSMB1,
CORO1C, SKA1, RAMP3, MATN4, TP73, MVK, ATP6V0D1, S1PR5, HSD17B1, CCNJ, DCLRE1A, PIGT, FASTKD3, ETNK2, GDAP1, PAFAH2
